# ANO6

Organism: Homo sapiens
Source: Enrichr library LINCS L1000 CRISPR KO Consensus Sigs
Set type: genes differentially expressed after knockdown, knockout, mutation or overexpression of the named gene
Resource: https://maayanlab.cloud/sigcom-lincs/#/Download

Up-regulated or higher (247):
ACACA ACOT7 ACP2 ACP5 ACP6 ACSL5 ADO AKR7A2 ALAS2 ALCAM ALOX5 AMDHD2 AMMECR1 AMZ2 ANO10 AP2M1 APOL1 AQP3 AQP9 ARF3 ARL4A ARNT2 ASH2L ATP5MC2 AURKA
B4GAT1 BASP1 BIK BRCA1 C4BPA CA12 CBR4 CCDC47 CCDC85B CCL18 CCL5 CCNF CD27 CD72 CD79A CD81 CDH2 CDK13 CDK5 CHN1 CHPT1 CHST2 CHSY1 CIAO3 CNOT4
COL7A1 COPS7A CPOX CREB3L2 CRYM CS CSGALNACT1 CTSB CX3CL1 CXCL13 DALRD3 DAXX DCUN1D1 DCXR DEFA5 DEFA6 DHRS11 DMBT1 DNMBP DPEP1 DPYD DRC9 ECI2 EFNB3 EIF1AX
EIF2AK1 EIF2S3 ENO2 ENTPD1 EPHB2 ERF ERGIC3 EXOSC4 FABP6 FAH FGFR2 FGFR3 FKBP10 FKBP11 FKBP14 FLOT2 FNTA FTO FTSJ3 GANAB GDI2 GPD1L GPI GRB7 GSTP1
GSTZ1 HGSNAT HLA-DMB HLA-DOB HLA-DPB1 HLA-DRA HOXC6 HSPH1 IDH2 IGF2BP2 IGFBP2 IKBKE IMPDH2 IQSEC1 ITGA3 KIF20A KLHL22 KRT17 LAGE3 LAMC2 LIMS1 LMO2 LMO4 LPIN2 LRP4
LSM5 LYPD1 MAGEA3 MAGEA6 MAST3 MAVS MBOAT7 MKI67 MLH1 MMP12 MRPL40 MRPS16 MRTFB MT1G MT1H MT1HL1 MT1X MTMR4 MXI1 MZT2A NDRG3 NGRN NIPSNAP1 NPAT NPM3
NRGN NUCKS1 NUDT4 OLA1 OSBPL10 PAX5 PCDH9 PCGF2 PCYOX1L PDE2A PDE4B PDLIM1 PDLIM4 PENK PHB2 PIP5K1A PITPNA PITPNB PLK1 PLP2 PNOC POU2AF1 PPOX PPP3CA PRAF2
PRAME PRF1 PRKAG1 PRKAR1A PRKCA PRPF19 PRSS21 PSMD3 PTPN2 RAB13 RAB5C RAD23B RCN2 REG1A RETREG3 RGS20 RNF167 ROBO1 RRAS2 SAP30 SCML1 SERPINA1 SFTPC SHCBP1 SIRT3
SLC25A14 SLC4A1 SLC6A8 SLC7A1 SLC7A8 SMAD1 SMARCD2 SMC1A SORD SRGN SRRD ST13 ST6GAL1 ST7 SUCLG2 TAF15 TAPBP TBC1D5 TBL1X TCL1A TERF2 TGM2 TKT TMEM106B TMEM243
TNC TOR3A TPP1 TPST2 TRAF4 TRAPPC3 TXNL4B UBE2E3 UBE2J1 UFC1 UTP14A VDR WFDC2 WNT5A XK XPNPEP1 XPO7 ZDHHC6 ZFYVE9 ZNF266 ZNF395 ZNF428

Down-regulated or lower (246):
ELN, THBS1, KHDRBS3, PLXNC1, ST18, RHOBTB3, CCNL1, RPS4Y1, S100P, APOD, CLIC5, PLK2, PLIN1, DHRS2, PKP2, SMPDL3A, ITM2A, ASPN, CDH1, MB, HEBP2, CD69, ABCA8, COMP, STK26,
NAMPT, SPAG1, FRS2, SPRY2, LGALS3BP, CALML5, CCNG2, AEBP1, CEACAM1, C3, DDIT3, HPGDS, ECM2, SNAI2, DDX3Y, AMOTL2, FBLN2, CNPY3, LRRC1, SCNN1A, CD55, MGLL, RAP1GAP2, EPCAM, PEG3,
SSPN, SLC27A2, CRIP1, KRT23, USP9Y, TAGLN, PDGFRL, TSPAN13, PDLIM3, ATF3, SERPINF1, MANSC1, CALCA, FST, HSPB8, NOTCH1, CKM, PROM1, MFAP5, LRRC15, PERP, STK10, PDLIM5, KLHL41, CYB5A,
RET, DCLK1, CLDN4, PTGER3, ACTA1, DLC1, NRCAM, EGR1, OLFML2A, SOWAHC, CCN2, PLAC8, NEFH, SEMA3G, TGFBR3, COL10A1, CA3, CLEC3B, CITED2, CDH19, EIF1AY, AOX1, AGT, EPB41L3, CTSD,
PXDN, SCG2, OPHN1, TUFT1, SORBS1, MYOT, RSAD2, LPL, G0S2, ATP1A2, ESRP1, SCGB2A2, CRYAB, SRPX, RTN2, PTPRN2, NFASC, MBP, CPM, ARHGAP29, TENT5A, S100A4, SCGN, TSPAN12, KLF6,
SERPINB1, CXCL12, FN1, CHGB, MATN2, KRT19, REEP1, ME1, TIMP3, MYO6, NOVA1, TOX3, RBP4, AGAP1, PPP1R15A, CFD, BEX1, DSP, CEACAM6, TFF1, FHL1, P2RX4, FILIP1L, DPP4, PDZK1,
CPE, SERPINB2, FBLN5, CTSK, RGS16, THBS4, ANGPT1, AHR, ADH1B, LGR4, LXN, TNNC1, ADIPOQ, PDGFRA, ZBTB20, CPB1, SFRP4, DCN, PCK1, CCN1, SCGB2A1, DLK1, GAL, GAS1, MORC4,
AGTR1, NVL, VLDLR, SCD5, RCAN2, CGA, CILP, FXYD6, ACKR3, HSD17B2, EEF1A2, KDM5D, SCGB1D2, NID2, ANGPTL2, BEX4, CD164, EIF5A, NPIPB3, CCN3, FABP5, KCNE4, ANK2, PRKAR2B, SLC38A2,
NPY1R, RNF128, EPS8L2, ASCL1, HSPB1, MAP7, ALDH3A2, PLA2G2A, PHACTR2, GATA6, TTN, NPR3, LYN, DDX21, PPARG, GPX3, AZGP1, ENPP1, CX3CR1, CXCL11, PTGIS, LUM, THBS2, INSM1, IFI44L,
MCF2L, DNAJA3, ZFPM2, PTGER4, PIEZO2, CD36, LYZ, CXCL10, ARMCX1, PLIN2, COLEC12, FABP4, ENPP4, OSR2, CASD1, SSH1, DUSP1, PHLDA2, ISG15, ERBB3, DHDDS
